JUN KO MOUSE GSE27028 CREEDSID GENE 321 UP
Mus musculus (genes given as human orthologs), ChEA3 benchmark signatures

Content: genes that go up after a single transcription factor is knocked out, knocked down or overexpressed (GEO study)

Genes (209):
TRIM32, TRIM25, UBTD2, B3GALT1, GSTM1, FZD6, SNORD15A, TAC4, LRRC8D, TXNDC17, GIMAP4, CAMK4, MARCKS, PDK3, GDPD1, DHX40, ALKBH2, RPS6KA6, CTH, MT2A, ANO10, CRIM1, RPL39L, BTLA, CD55,
CLYBL, ARL10, CNRIP1, NMRK1, ATP2B4, CAMK2B, CPXCR1, SATB2, TNFRSF19, TMSB10, GAREM1, SLC25A13, LRPAP1, DLEU2, PRKCQ, SEMA4B, TRIB3, CAPSL, DEPDC7, CMPK1, ACY3, MEGF10, TRIM13, TUBA1A, TMEM255A,
OSR2, COLEC12, HGFAC, LDLRAD3, ZFYVE9, EPHA5, GPR65, LYPLAL1, USP51, KIF3A, IFT70B, RNF125, HS3ST2, PYGM, PCTP, EGR1, TLE5, MAGED1, CCR2, LHFPL1, H2BP2, P2RX7, HACD1, IL27RA, MAP7,
SPRY4, SLC6A9, CTNND1, SNX10, SLC75A1, PPARGC1A, SNORD68, HMGN3, TCF7L1, CSGALNACT2, PRICKLE3, DGKE, RAG2, MRC1, CCR5, NSG2, NT5C3B, RABGAP1L, SYTL2, TLR6, TMEM47, CKB, N4BP2, INSL6, PLA2G4A,
SEMA5A, RPS4XP3, PLSCR2, SEPTIN10, SNORD22, STOX2, MGAT4A, FN1, FTHL17, PLA2G7, RTN1, NCS1, NT5C2, CDH17, OCIAD1, EPS8, TASOR, TLR7, HLX, BSCL2, LPL, DNTT, LHX2, PRKAR2A, MYH10,
TSPAN3, CASD1, ZFPM2, RBP2, SNORD73B, GNPDA2, CD244, SLAMF7, RYR2, ELOVL4, TSPAN15, SLC15A3, IFI30, CETN3, CD38, GMCL2, HOXB8, ZNF318, UCHL1, CD84, LIN28B, OLIG3, P2RY13, NT5E, ZBTB10,
ATP13A3, SCRN2, ZMPSTE24, USP11, ST6GALNAC2, GRIA2, BBS7, UACA, DYRK4, IFNGR1, TRAPPC2, IGSF9, SAMD9L, TMEM98, CELSR1, IGF1, P2RY12, PCDH11X, GULP1, OSBPL8, PCGF6, SLAMF9, SCEL, RAET1E, ARHGAP5,
LIX1L, TSPAN8, S1PR1, MT1A, XK, MVP, CYYR1, GABRA3, PDCD4, MIR466, ZCWPW1, GJA1, RAG1, ETHE1, BDH1, SELENOP, GPR34, DST, APBB2, CAPN1, TPCN1, GALC, PLA2G2F, TMLHE, TBC1D19,
SULT1D1P, MIR9-2, CCDC90B, FILIP1, CYP7B1, GPT2, SNORA74A, FRMD6, MCTS1
